Gene list: CPC006 VCAP 6H-hdac6 inhibitor isox-10.0
Species: Homo sapiens
Database: Enrichr library LINCS L1000 Chem Pert
Set type: genes differentially expressed after treatment with a drug or compound
Resource: https://clue.io/

Up-regulated or higher (260):
ABCA5 ABCC6 ABCC8 ACKR4 ACRV1 ADAMTS7 ADCK2 ADCY9 ADCYAP1 ADH5 AGPAT1 AHCYL2 AKAP9 AKR1C2 ALAD ALAS1 ALDH7A1 ALOX15B AMDHD2 AMT ANGEL2 ANGPTL2 ANK3 ANKRA2 ANXA2
AP1G2 AP1S1 AP1S2 APIP APMAP APOE ARF3 ARHGAP11A ARHGAP28 ARHGAP29 ARHGAP33 ARHGAP35 ARID1A ARL4C ARL4D ARPP19 ARSD ASIC2 ATAD2 ATP2B1 ATP6AP2 ATP6V0A2 ATP6V1D AURKA B2M
BABAM2 BAP1 BAX BBIP1 BEST2 BHMT2 BICC1 BMP15 BNC2 C10orf95 C11orf71 C1QA C1QB C2CD2L C6orf120 C6orf47 C6orf62 C9orf40 CA12 CA5BP1 CACNA1D CACNB1 CACNG5 CALCRL CAMK2B
CAMSAP1 CAPN9 CASQ2 CBFB CCDC144A CCDC59 CCDC91 CCNA1 CCNA2 CCND2 CCR1 CCR3 CCR9 CD1A CD1B CD44 CD8B CD93 CDC14B CDKN1C CDKN2A CDO1 CELSR3 CEP68 CEP72
CFH CHIT1 CHMP6 CHRDL1 CLU COCH COL10A1 COL18A1 COL1A1 COPS7B COPS8 COQ8A COX7A2 CPNE6 CREM CRH CRISP1 CTBP1 CXCL10 CXCL11 DAG1 DCAF17 DCHS2 DCLK1 DDX52
DHRS12 DHX32 DHX38 DICER1 DKC1 DMTN DNAH3 DNAJB1 DNASE1L3 DNMT3L DPM2 DPT DRD1 DST DUSP1 DVL1 DYNC1LI1 EIF2D ELK1 ELP3 EN1 ENPP1 ENSA EPB41L1 EPCAM
EPS8L1 ESRRA EXOC7 EXOG F10 FAM182B FERMT2 FIS1 FOSL2 FOXC2 FOXN3 FXYD5 GADD45A GHR GNAI3 GNAQ GOLGA1 GPAA1 GRTP1 GSTM1 GTF2E2 H2AC11 H2AX HEBP1 HLA-DRA
HSPH1 IGFBP1 IGFBP2 IGHM ISOC1 JMJD7 KIF15 KIR3DL1 KSR1 LAMA1 LAMA3 LAP3 LEPR MAGEB2 MAP2K5 MAP3K4 MCOLN1 MELK MIA2 MLLT11 MTERF3 MYOZ2 NABP1 NAXD NFIB
NOTCH1 NPAS2 NPM1 NPM3 NPTN NRG1 P4HTM PACSIN3 PATJ PDIA6 PIN1P1 PLEKHJ1 PLPBP PLS1 POU3F2 PPIL2 PRCP PRKAR1A PRKCD PRKCQ PTPRC PTPRF RAB3GAP2 RADX RASA1
RETREG2 RIPOR1 RMC1 RPS6KA1 SLC25A5 SLC35F6 SLC37A4 SPAG7 SRCAP STK10 STUM TAF7L TCP10L3 TCTN3 TEDC2 TJP1 TLL2 TMEM106C TMEM223 TMEM230 TMEM97 TRIM2 VCAM1 VWA7 WASHC3
WSB1 ZNF451 ZNF586 ZNF821 ZNF862 ZNF91 ZSCAN32 ZWILCH ZXDB ZXDC

Down-regulated or lower (207):
GPR50, DMP1, CROCC, FER, CCDC88A, CISD1, PAH, JCHAIN, EEF1E1, B3GALT1, SMNDC1, AKT1, JPT2, TGM1, DIPK1A, PCM1, APAF1, REEP5, TOX4, ARHGAP25, BMP4, SOX11, DEGS1, ACTR2, NAV2,
TRMT5, FHL2, EPO, EIF4G1, GABRP, ADSL, DBP, CUL9, TP53BP2, DAXX, GPR161, CYP2A7P1, DDX3X, DTX3, SHB, CDV3, GRIN1, UBE2L6, HLA-DRA, ERAP2, FBXO21, DKK4, AGK, CYP1A1, FERMT2,
SLF2, SESN1, CCNC, KDELR2, EYA2, CATSPERB, EMILIN2, CADM4, ATP6V0D1, RERE, DCLK2, MARS1, AOX1, ELAVL1, CSPG5, BAZ2A, TM2D3, CR2, HILPDA, ARL3, BPHL, DSP, PRDX6, GBX1, COPS2,
NUP210, CYFIP2, RPL18, VPS72, FHL1, ATP5PO, DCAF7, OXCT1, NOC2L, CYTH1, DNAH17, STAT5B, BBIP1, MTMR2, TOP2A, HOMER3, ASPN, CHD3, GOLGA1, ASGR1, DBI, TG, CABIN1, IL17RC, HSF4,
ALX3, ADGRG3, AUP1, RAB3GAP1, DIMT1, APOBEC1, FGF2, CCNH, ATXN1, CASP3, FAM216A, CCNT2, CRLF2, GAPDH, ALX4, ACSL5, CD6, TSPAN4, ZNF10, DFFA, ATAD3A, CYB561, EFCAB14, AGER, MYL9,
H3C8, ACSBG1, IL6, ARID4B, EPOR, ASB1, IFNA2, IL1A, KLF9, HRH3, RFX5, PRR15L, LPGAT1, EPHB1, GORASP2, PAFAH1B1, ATG9A, ACTR5, GNPDA1, NUP133, ANXA2P3, CAMK2G, GMDS, HNRNPH2, FBXO11,
EIF3M, COA1, TRAPPC6A, XPNPEP1, GUCA2A, METRN, EIF2AK1, AURKA, COMT, JMJD6, COMMD9, EHD1, PMM2, CTNND1, GPR137, CEP43, RBM48, BRD3OS, PWP1, EIF4A1, HUS1, INVS, LSR, DNAJC4, DNAI2,
DMAC2L, GART, TAP2, ELK4, GABPA, MOG, CLIC3, HMG20B, CLCA1, DCAF11, KNG1, NUP93, NOSIP, HUNK, SPATA6, GFPT1, AASDHPPT, PTGES, ATP2C1, HNRNPH3, ADD3, TMEM267, DDX43, EVI2B, LYRM1,
PDE4DIP, CREB3L1, OPLAH, NALF2, TUBB6, AUH, EIF1
